ST-003833
Homo sapiens, Enrichr library LINCS L1000 Chem Pert Consensus Sigs

Set type: genes differentially expressed after treatment with a drug or compound
Resource: https://maayanlab.cloud/sigcom-lincs/#/Download

Up-regulated or higher (246):
PSMD2, DNMT3B, PON3, SPARC, DDX39A, ENPEP, ELP5, CHAC1, LIN28A, SHLD2, TNFRSF21, MSN, ANXA10, ITGA6, CYFIP2, MAP7, MAOB, NSDHL, CD59, FABP5, TIMP4, KRT1, TMEM255A, DPM3, DAXX,
ABCB1, TENT5A, AKR1C3, DUOX1, KIF18A, ZNF711, RNF128, HACD3, PIPOX, ADD3, CALML5, PPP2CB, AFM, PIP4K2B, SCD, APMAP, SLC6A1, TJP2, CST6, RADX, DPYS, MSMO1, CLIC4, APBB1IP, BAAT,
OXTR, TFPI, CDH6, PGAM1, CARMIL1, NDUFA6, CSRP2, UBR7, MAMLD1, ZWILCH, SORBS3, MYO1B, TNFRSF11B, SCGB2A2, BTG3, ITPRID2, MREG, UCHL1, GREM1, GAL, DAPK1, CXCL5, ARHGEF10, DKK1, FAM149A,
SLC1A1, S100A10, CX3CR1, ANXA1, ABCG1, RFTN1, TEX10, TARDBP, DPYSL2, WDR26, RBPMS, LASP1, FLRT3, SUV39H1, TAF9B, FDPS, CDC123, PRKCA, BRIP1, SH2B3, CYP2C8, ARHGAP29, SYBU, DIAPH2, ADAM28,
NVL, SQLE, SNRPB, CDC25B, AP2M1, ARHGDIB, KANK1, EPB41L4B, PRODH, FAM169A, ADGRG2, SKA1, ALDH8A1, KRT81, VTCN1, SCG2, UGT2B4, PDZD2, FAR2, ADGRG6, B4GALT6, PAK1, SPRED2, CLU, DEGS1,
FCGBP, REG3A, RBM47, SALL1, ABCD3, ZIC3, GSPT2, WAPL, RNF4, CYP3A5, JAK1, MERTK, VWA5A, FGF13, GALNT14, TLR7, TMPRSS3, CHEK1, PRUNE2, APOA2, MGLL, IL33, CA12, TCF7L2, PTER,
SLC3A1, F2RL1, PSMC2, TFPI2, ITM2A, IGFBP6, CD200, ZNF22, CETN2, CLTC, L1TD1, CHRDL1, FBXO28, FHL1, FMO5, ASXL2, DHCR7, FMO3, REEP1, AXL, LAS1L, FADS2, HAVCR1, ALDH3B2, ETNPPL,
KMO, TUBB, CHST7, GLUL, ST3GAL6, SORBS1, RUBCNL, LEFTY1, SLC17A3, SEC61B, PTTG1IP, IL6R, AKR1D1, ENPP1, HLF, DSTN, IFRD2, DHRS2, CYP7A1, RAP2C, QPRT, AIDA, RGS13, HMGCS1, IKZF1,
NCK1, OAT, CNIH4, SPC25, KANSL1L, SRI, VNN1, AZGP1, KCNJ16, HPGD, DAAM1, PROM1, SLC2A2, ANGPT1, DSG1, BBOX1, POLR3G, RUNDC3B, CYP4B1, DUOX2, RPL10, IL17RB, KCTD3, ZFAND5, IDI1,
HMG20B, PDZK1, PODXL, MTAP, BCL11B, ACKR1, GATA6, SOX11, ARHGAP12, ALDH2, ZBTB18, CSRP1, HMGN5, ALCAM, TAGLN2, LCK, SMAD1, ELOC, FN1, GYS2, DNTT

Down-regulated or lower (247):
NXN, FGR, VDR, LYRM4, DUSP5, ROBO1, FOSB, STX1A, ACKR3, MFAP2, ITGAM, EFEMP1, PFDN5, UPP1, IL1R1, CAST, FBN2, ERAP1, R3HDM1, COX7A1, GNLY, CXCL8, ENTPD1, ZNF586, TMEM165,
NEFH, STC2, SRGN, HNRNPH1, ABCC1, MDK, SRRM2, CDC42EP3, CAMP, TREM1, PDGFRA, CHFR, ENPP2, HLA-DMB, NBL1, CCL18, GOLGA8A, MAGEA3, ARHGEF4, MMP12, CHGB, NEDD4L, GYG1, EDN3, KRT6A,
FABP4, FGFR3, THBS1, IFI6, CCL5, PLOD2, COL3A1, GSTM3, S100A12, RNF144A, ID1, ADAT1, S100A2, GADD45B, SOBP, CDKN1A, LUM, CD177, PTX3, MPO, MOXD1, HBB, HNRNPL, CCNL1, MMP9,
SLIT2, PTGIS, FOXC1, MMP14, S100A9, NCAM1, MDM2, FADS3, HOPX, FGFR2, CLEC11A, AQP3, LAPTM4B, ODC1, MB, LAMP5, CCL4, MAGEA6, SF1, ANPEP, DCN, ZNF468, SMAP1, PFN2, ELANE,
ALDOA, ZNF423, F13A1, EVI2A, ISLR, IRF1, PTP4A1, GJA1, TAGLN, HDAC4, ARPC4, LMO4, WTAP, SFRP4, TIMM22, CKM, FTH1, ETS1, TIMM9, APLP1, PIM1, PRAME, MMP11, CRISPLD2, ADAMDEC1,
SLC7A1, CTNNB1, MME, PPL, EPHA3, NEDD9, PCDH9, MYBPC1, CASP10, BGN, BST2, PLBD1, KRT23, SPRR3, ABL1, PLEKHJ1, GRIA2, SPARCL1, NCALD, NDRG1, KRT17, ABCC10, STK38, FLNC, EML2,
KRT16, NUPR1, FOSL2, STAR, JUNB, C1QA, ADM, HSPH1, TES, PALM, BCL2L2, CH25H, MUC5B, TACSTD2, CCL13, FOS, FKBP9, ZDHHC17, FCER1G, ZNF432, GOLM1, TMEM45A, NDUFA10, XCL1, AZU1,
PENK, ENC1, CTSK, COL4A5, KRT7, HK3, HBD, ADRB2, KLK2, CD38, CEACAM7, TNNT1, IFRD1, CPQ, CANT1, VEGFA, NDRG2, JUP, SERPINB1, FBLN1, NUTF2, COXFA4L2, HEY1, PLA2G2A, IFI35,
RNF167, TNFAIP3, COL5A1, IGFBP5, MSL2, CHMP4A, RHCG, CD22, CASP2, HSPA6, KCNK3, PDE4A, DLK1, PEG3, DSC2, LCN2, POLR1D, CDKN1C, CLDN4, SIK1, SLC25A24, CDC42, GPD1L, TXNDC9, ROGDI,
HTRA1, MGP, PTK7, TRIM16, COL11A1, ZNF160, ZNF587, ZNF331, HMOX1, NFIL3, LYZ, PHLDA2, RTN3, CYP1B1, GALNT1, UBE3B, KLK3, EIF2S3, FPGS, WSB1, CAPN3, HBEGF
